STAT1 KO MOUSE GSE33057 CREEDSID GENE 1529 UP
Mus musculus (genes given as human orthologs), ChEA3 benchmark signatures

Content: genes that go up after a single transcription factor is knocked out, knocked down or overexpressed (GEO study)

Genes (246):
ABCG1 ABHD1 ABRACL ACKR3 ADAT2 ADI1 AKAP4 ALDH1A2 ARAP1 ARHGAP25 ASB4 ASCL1 AXIN2 BATF3 BCAS1 BFSP1 BIRC5 BLVRB BPNT2 C1QA C1QC C1QL1 CAP1 CASP8AP2 CBR1
CCDC90B CCIN CCL3 CCL4 CCNE2 CCNG2 CD5L CD82 CDCA7 CEP55 CHEK1 CHRM1 CKS1B CKS2 CLDN11 CMKLR2 CNKSR3 CNOT7 COL18A1 COL1A1 COL1A2 COL3A1 COX7C CTDSP1 CTSH
CTSS CXCL12 DCK DEPDC1B DEPDC7 DERA DHFR DIO3 DLX1 DLX2 DLX5 DMRT2 DNPH1 DSCC1 DUSP12 E2F2 EDAR EFCAB7 EME1 EMP1 ENTPD2 EPHA3 ESCO2 EXO1 F11R
FABP4 FABP5 FAM111A FAM168A FAM32A FBLN1 FBLN2 FBP1 FBXO30 FBXO5 FCGR3A FGD2 FGD5 FGFR1OP2 FIGN FOXC1 FRG1 FXYD1 FZD1 GAS1 GBX2 GHRH GINS4 GLYCAM1 GMNN
GP2 GPR17 GREB1 GSX2 GTSE1 H1-5 H2AC15 H2BP2 HDAC1 HDDC3 HEBP1 HELLS HEXB HMGB2 HMGN5 HS3ST4 HYI IGF2 IGF2BP2 INTS13 ISL1 ITGA11 ITIH3 JAG1 KCNA5
KCNN1 KDM2A KIF20B KLF4 KRAS KRTAP3-2 LHFPL3 LHX8 LIMS2 LPAR1 LRATD1 LRR1 LRRC17 LRRC27 LUM MASP2 MATN4 MGARP MGP MIS18A MS4A7 MTFR2 MTHFD2L MYCL MYH7
NAT2 NEDD1 NEUROG2 NKX2-1 NKX2-2 NKX6-2 NOXO1 NPY2R NSL1 NUPR1 NUSAP1 OCEL1 OIP5 OTOR P2RY6 PAIP1 PAQR6 PAQR7 PDGFRA PF4 PI4K2B PLEKHB1 PLIN2 PLVAP PNPLA3
POU3F2 POU6F2 PPWD1 RASL12 RBM45 RBP1 RESP18 RFC4 RFXANK RHCG RNASEH2A RND3 RPA3 RPS27A RXRG SAP30 SAPCD1 SAPCD2 SELENOP SERPINH1 SFRP1 SGO1 SGO2 SLC10A4 SLC16A3
SLC4A7 SLC5A7 SLITRK6 SMAD7 SMC4 SNX20 SOX10 SOX11 SOX13 SP1 SP8 SP9 SPA17 SPP1 SULT6B1 SZRD1 TAFA1 TFAP2C TGDS TGFBI TLX2 TMEM87A TMTC4 TNFAIP8 TOX3
TPMT TREM2 TRIM36 TRIM59 TTC32 TUSC1 TYROBP UHRF1 UPB1 USF1 VEGFC VTN WDR86 YTHDF2 ZFAND4 ZFHX3 ZFP69 ZIC1 ZIC2 ZIC3 ZIC4
